Gene list: CPC012 HT29 6H-BRD-A43155244-10.0
Species: Homo sapiens
Database: Enrichr library LINCS L1000 Chem Pert
Set type: genes differentially expressed after treatment with a drug or compound
Resource: https://clue.io/

Up-regulated or higher (125):
AASS, ABI2, ACAA2, ADCYAP1, ADH5, AKAP8L, AKAP9, ANKRD12, APBA1, APOE, ARHGAP28, ARL8B, ARMC1, ATOSB, ATXN2L, BRD3OS, BSPRY, BTD, BTN2A2, C11orf71, C5, C6orf47, CACNA1B, CAPRIN1, CASP1,
CCKAR, CCL17, CCND2, CD81, CDC40, CDC45, CENPC, CEP68, CFH, CILP, CLU, CNTN1, COL11A2, COPZ2, CYP2R1, DCLK1, DDX18, DDX28, DICER1, DMWD, DTL, DTNB, DVL1, EDA2R, EDEM2,
ENSA, ERG, ERGIC3, FAM149B1, FN1, FNBP1, FOXC2, GPC1, GYG2, HACL2, HEMK1, HMGA2, HNF4G, HOMER2, HSP90B1, HSPH1, IGF2R, IGHM, IL27RA, INVS, JMJD7, KDM4C, KIF5C, KNL1, LYRM1,
MAP2K2, MELK, MIA2, MTMR7, NBR1, NFIB, NOTCH1, NOX4, NPHS1, NR0B1, NR0B2, NREP, ODR4, OR10H2, P4HA2, PHGDH, PLP1, PLXDC1, PLXNA1, PODXL, POLD4, PPCDC, PPP1R14B, PRCP, PTK2B,
RAD50, REEP5, RFPL2, RFX1, RITA1, RNASEH2A, RNF34, RPL18, SH3BP5, SHTN1, SLC14A2, SLC30A10, SLC38A7, SMC1A, SPPL2B, SQLE, SRPK3, SSTR3, SYNGR3, TCERG1, UBE2C, UBQLN2, VWA7, ZNF10, ZNF586

Down-regulated or lower (39):
ABL1 AFM AKR1C1 ALDH1B1 AQP1 ARPP19 ASMT ATP6V1D BBS7 BHLHE41 CACNB1 CARMIL1 CCDC33 CCDC40 CCL5 CD14 CD209 CHIC2 CHRNG COPB2 CTSD CYP1A1 DAXX DDX17 DTNA
GABRA4 JMJD6 LPGAT1 LRRC15 LSR NPRL2 NRIP1 PPP1R17 PSMD10 PTPRO PUM2 RECK SMNDC1 ZNF862
